CPC012 A375 6H-BRD-K18025010-10.0
Homo sapiens, Enrichr library LINCS L1000 Chem Pert

Set type: genes differentially expressed after treatment with a drug or compound
Resource: https://clue.io/

Up-regulated or higher (7):
ALPG, C6orf62, GAPDH, HSPG2, KIF5C, PTK2B, SYNGR3

Down-regulated or lower (11):
CDKN2D HLA-DMA KRIT1 LINC01565 TMCO1 ZNF783 ZNF787 ZNF79 ZNHIT2 ZNHIT3 ZNHIT6
